# CPC008 A375 6H-ncgc00182362-01-10.0

Organism: Homo sapiens
Source: Enrichr library LINCS L1000 Chem Pert
Set type: genes differentially expressed after treatment with a drug or compound
Resource: https://clue.io/

Up-regulated or higher (104):
FBXL12 EML3 LILRB3 PAX8 C6orf62 CAT EPOR BTN3A3 CENPN LINC00312 ADH5 GLOD4 CLEC4M NXT1 CYP2W1 CDHR1 DICER1 GNRHR NR0B2 AMZ2 GAA EIF1AX ASRGL1 SMNDC1 CCND1
APBA1 CYP51A1 CCL25 RNF34 ALDOB HOMER2 HLF UBE2C CRK CDC45 CBLL1 NR0B1 RITA1 ITGA2B CCR3 IGHM AZGP1P1 ARHGAP12 NTRK2 GAPDH ATP5F1E DIAPH2-AS1 GNL3L PMM2 ARIH1
FN1 DENR PHGDH SLC1A4 ANK1 HSP90B1 SLC14A2 AAMDC H3C11 ERLIN1 MELK DYNC1LI2 C2CD5 C5 AGRN HEBP1 IL17RC JUN IL27RA ERG HADHA DMWD MVB12B EMILIN1 CFH
MAST2 GPD2 HACD3 MNAT1 CAPZA2 ELAC2 TCERG1 TADA3 CENPC SYNGR3 ART3 LOXL1 AP2S1 KDM4C ATXN7L1 PTK2B CCDC25 ATP6V1E1 PKP3 CRTC1 BTNL2 ABCC2 HSPH1 CDH3 HLTF
STIMATE AKAP13 INVS GBE1

Down-regulated or lower (55):
- ABCG1 (ATP binding cassette subfamily G member 1)
- ADK (adenosine kinase)
- AMDHD2 (amidohydrolase domain containing 2)
- APPBP2 (amyloid beta precursor protein binding protein 2)
- ARHGAP25 (Rho GTPase activating protein 25)
- ARHGDIB (Rho GDP dissociation inhibitor beta)
- ARL4D (ARF like GTPase 4D)
- ASB1 (ankyrin repeat and SOCS box containing 1)
- ATP2B1 (ATPase plasma membrane Ca2+ transporting 1)
- ATXN1 (ataxin 1)
- B4GALT7 (beta-1,4-galactosyltransferase 7)
- BCAR3 (BCAR3 adaptor protein, NSP family member)
- CACNA1I (calcium voltage-gated channel subunit alpha1 I)
- CACNB1 (calcium voltage-gated channel auxiliary subunit beta 1)
- CARMIL1 (capping protein regulator and myosin 1 linker 1)
- CCDC88A (coiled-coil and HOOK domain protein 88A)
- CCND3 (cyclin D3)
- CDK14 (cyclin dependent kinase 14)
- CDKN1C (cyclin dependent kinase inhibitor 1C)
- CNIH1 (cornichon family member 1)
- COL2A1 (collagen type II alpha 1 chain)
- COPS7B (COP9 signalosome subunit 7B)
- COPS8 (COP9 signalosome subunit 8)
- CRYGC (crystallin gamma C)
- CSGALNACT2 (chondroitin sulfate N-acetylgalactosaminyltransferase 2)
- CTTN (cortactin)
- DAXX (death domain associated protein)
- DNAJC1 (DnaJ heat shock protein family (Hsp40) member C1)
- DTX2 (deltex E3 ubiquitin ligase 2)
- EGFR (epidermal growth factor receptor)
- EYA2 (EYA transcriptional coactivator and phosphatase 2)
- GP2 (glycoprotein 2)
- GYG2 (glycogenin 2)
- HEG1 (heart development protein with EGF like domains 1)
- HLA-DMA (major histocompatibility complex, class II, DM alpha)
- HOXB8 (homeobox B8)
- HROB (homologous recombination factor with OB-fold)
- IFNW1 (interferon omega 1)
- JADE2 (jade family PHD finger 2)
- KLHL22 (kelch like family member 22)
- KLHL23 (kelch like family member 23)
- LINC01565 (long independently transcribed non-coding RNA 1565)
- MTCL1 (microtubule crosslinking factor 1)
- NPRL2 (NPR2 like, GATOR1 complex subunit)
- NR4A2 (nuclear receptor subfamily 4 group A member 2)
- NRIP3 (nuclear receptor interacting protein 3)
- PGAP4 (post-GPI attachment to proteins GalNAc transferase 4)
- POP4 (POP4 ribonuclease P/MRP subunit)
- PREPL (prolyl endopeptidase like)
- PTPN1 (protein tyrosine phosphatase non-receptor type 1)
- RADX (RPA1 related single stranded DNA binding protein, X-linked)
- RXYLT1 (ribitol xylosyltransferase 1)
- SATB1 (SATB homeobox 1)
- STAT5B (signal transducer and activator of transcription 5B)
- TIMM22 (translocase of inner mitochondrial membrane 22)
